Gene set: ATIC
Organism: Homo sapiens
Source: Harmonizome dataset CM4AI KOLF21J CRISPRi Gene Perturbation Atlas
Set type: gene perturbation
Association: gene-gene perturbation associations by differential expression of gene A following perturbation of gene B
Measurement: gene expression by RNA-seq
5-aminoimidazole-4-carboxamide ribonucleotide formyltransferase/IMP cyclohydrolase. This gene encodes a bifunctional protein that catalyzes the last two steps of the de novo purine biosynthetic pathway. The N-terminal domain has phosphoribosylaminoimidazolecarboxamide formyltransferase activity, and the C-terminal domain has IMP cyclohydrolase activity. A mutation in this gene results in AICA-ribosiduria. [provided by RefSeq, Sep 2009] (NCBI Entrez Gene Database, 471)

Increased expression (251):
REELD1 RGS21 FYB1 TFPI FETUB EPHX4 ADAM2 PSTPIP1 LPA APOBEC3A TCHH PCDHGC3 RSPH10B OR56A3 TCEA3 VWA3A C1orf141 PTGER2 RHEX NMUR1 SAXO5 SLC6A7 LRRD1 NYAP2 CACNA1S
XPNPEP2 TMCO2 TMEM235 CATSPER3 CBLN3 SLC22A16 SLC22A10 CKM PRB4 FAM43B IRF8 CLEC3A SCGN PI16 SLC23A3 ANKRD34A SFTPB TPSD1 MYO1A SLC28A3 OR5V1 MUC22 OXT TAL2 ADH1B
OLIG2 IL22RA1 SPINK6 CYP2E1 GLUD2 PKD1L1 NRAP OR10A6 LRRC56 DSG4 ATOH7 SPMIP1 TMEM275 ALPG STYXL2 PHF24 GNGT2 ERVW-1 OTOS STX11 TAF9B PDF CCDC190 H1-8 CIMAP2
TEX53 SPEGNB ADAMTSL4-AS2 PPIAP39 LOC124904411 ZNF593OS SMIM43 STPG3 SEPTIN12 PLCZ1 GC WNT16 VCX3B SAA1 CELA2A ATP2B3 CLDN22 S100B CCR4 FAM186A ADGRG1 TACSTD2 VCX3A ZAR1L DOK2
MYL10 TSPAN8 OR52E5 IMPG2 HTR3B GATA5 KL LTK GDF9 DNASE2B MAB21L2 ABCA10 SLITRK6 CYP2C19 SULT1E1 LRRC3 GFRAL ITPKA CYP2W1 ANKRD2 OR51Q1 PLA2G12B CLCNKB EIF3CL TGM3
TGM5 DMRT2 SAMD5 CARD9 FAM90A24 LAIR1 GML CPSF4L NXNL1 DYDC1 DNAJB13 MYF5 FOXP2 COX6A2 PYHIN1 CAGE1 DSC1 OR9Q1 CHRFAM7A FBXO40 SCGB1A1 PADI1 SIGLEC15 ANKRD30B OR13G1
SPDEF SPAG8 BTG4 CYP4B1 ERVV-2 ZPBP ERVV-1 OIT3 SLC10A5 NPY2R TMEM132C RHOJ CSF1R PNLDC1 ANGPTL3 GCNT3 HEPACAM PENK ATP10B DCST2 DLX6 OR6B1 OR52N1 GOLGA8M GCGR
DNAH8 PPIL4 NOM1 ALDH3B1 CUL7 KSR1 MICALL1 C9orf43 AFTPH BAIAP2L2 BMI1 SIRPA KANSL1 CELF4 MRPL11 TMC6 NRBP1 PRIM2 ENDOG PPARGC1B MOGS DYNLL2 SELENOK UMAD1 FABP5
ARL6 ERO1B ADAMTS13 MAP2K4 PPP1R3D CNTN1 PEX7 GADD45G NCOA6 SEC24D UNC5A THAP11 SS18 ARHGEF9 MUC12 DERL3 FLRT3 NOL4 CLCN1 ZMYND12 ZNF98 FANCC AIDA PCDHA1 UFSP2
RAB35 MAK NF1 PLCL2 INAFM1 CMTM8 FAM117A PBX1 VTI1A LY6K RAB38 PDIA4 MTHFS PLCB4 NALF1 ABI1 DPP10 ALG9 LCORL PBX3 ERMARD TTL SDHAF4 USH1C SH3BP5
PHF19

Decreased expression (118):
- CDK20 (cyclin dependent kinase 20)
- NCMAP (non-compact myelin associated protein)
- RPGRIP1 (RPGR interacting protein 1)
- FGF20 (fibroblast growth factor 20)
- FBXO48 (F-box protein 48)
- BGN (biglycan)
- P2RX2 (purinergic receptor P2X 2)
- NFAM1 (NFAT activating protein with ITAM motif 1)
- CARNS1 (carnosine synthase 1)
- PTGDR (prostaglandin D2 receptor)
- DYNAP (dynactin associated protein)
- OR8D4 (olfactory receptor family 8 subfamily D member 4)
- FNDC8 (fibronectin type III domain containing 8)
- IL17D (interleukin 17D)
- OXER1 (oxoeicosanoid receptor 1)
- MFAP4 (microfibril associated protein 4)
- GPS2 (G protein pathway suppressor 2)
- PCDH20 (protocadherin 20)
- OGN (osteoglycin)
- C17orf78 (chromosome 17 open reading frame 78)
- LCP1 (lymphocyte cytosolic protein 1)
- SPHKAP (SPHK1 interactor, AKAP domain containing)
- SLC5A9 (solute carrier family 5 member 9)
- HEY1 (hes related family bHLH transcription factor with YRPW motif 1)
- SVOPL (SVOP like)
- DNAJC4 (DnaJ heat shock protein family (Hsp40) member C4)
- ZNF518A (zinc finger protein 518A)
- ZSCAN16 (zinc finger and SCAN domain containing 16)
- PCSK4 (proprotein convertase subtilisin/kexin type 4)
- NTNG2 (netrin G2)
- COLEC12 (collectin subfamily member 12)
- RPL27A (ribosomal protein L27a)
- ATIC (5-aminoimidazole-4-carboxamide ribonucleotide formyltransferase/IMP cyclohydrolase)
- MRFAP1L1 (Morf4 family associated protein 1 like 1)
- CLCNKA (chloride voltage-gated channel Ka)
- MYCT1 (MYC target 1)
- SLC5A8 (solute carrier family 5 member 8)
- OR2A5 (olfactory receptor family 2 subfamily A member 5)
- SLC37A2 (solute carrier family 37 member 2)
- DSG2 (desmoglein 2)
- SLC26A2 (solute carrier family 26 member 2)
- APLF (aprataxin and PNKP like factor)
- CMIP (c-Maf inducing protein)
- TMBIM6 (transmembrane BAX inhibitor motif containing 6)
- DALRD3 (DALR anticodon binding domain containing 3)
- TRIM4 (tripartite motif containing 4)
- PPP4R2 (protein phosphatase 4 regulatory subunit 2)
- EEF1A2 (eukaryotic translation elongation factor 1 alpha 2)
- ADCY8 (adenylate cyclase 8)
- LYG2 (lysozyme g2)
- RIBC1 (RIB43A domain with coiled-coils 1)
- C22orf15 (chromosome 22 open reading frame 15)
- C3 (complement C3)
- DDX6 (DEAD-box helicase 6)
- C1QTNF12 (C1q and TNF related 12)
- TBX6 (T-box transcription factor 6)
- SERF1B (small EDRK-rich factor 1B)
- PLK5 (polo like kinase 5 (inactive))
- CD86 (CD86 molecule)
- SYCP3 (synaptonemal complex protein 3)
- ZNF540 (zinc finger protein 540)
- NPIPA5 (nuclear pore complex interacting protein family member A5)
- LMNTD2 (lamin tail domain containing 2)
- SLC52A1 (solute carrier family 52 member 1)
- FOSB (FosB proto-oncogene, AP-1 transcription factor subunit)
- STARD5 (StAR related lipid transfer domain containing 5)
- F13A1 (coagulation factor XIII A chain)
- TERB1 (telomere repeat binding bouquet formation protein 1)
- SMIM15 (small integral membrane protein 15)
- APH1B (aph-1B gamma-secretase subunit)
- CDKL5 (cyclin dependent kinase like 5)
- EXOG (exo/endonuclease G)
- TOGARAM1 (TOG array regulator of axonemal microtubules 1)
- MLX (MAX dimerization protein MLX)
- MRPS10 (mitochondrial ribosomal protein S10)
- DLC1 (DLC1 Rho GTPase activating protein)
- VPS50 (VPS50 subunit of EARP/GARPII complex)
- CIDEB (cell death inducing DFFA like effector b)
- ACMSD (aminocarboxymuconate semialdehyde decarboxylase)
- STARD7 (StAR related lipid transfer domain containing 7)
- POMZP3 (POM121 and ZP3 fusion)
- TPI1 (triosephosphate isomerase 1)
- RPL23 (ribosomal protein L23)
- HAPLN4 (hyaluronan and proteoglycan link protein 4)
- RXRB (retinoid X receptor beta)
- M6PR (mannose-6-phosphate receptor, cation dependent)
- APPL2 (adaptor protein, phosphotyrosine interacting with PH domain and leucine zipper 2)
- TRPC5 (transient receptor potential cation channel subfamily C member 5)
- UQCR10 (ubiquinol-cytochrome c reductase, complex III subunit X)
- NDUFA11 (NADH:ubiquinone oxidoreductase subunit A11)
- RBFOX3 (RNA binding fox-1 homolog 3)
- HMGN2 (high mobility group nucleosomal binding domain 2)
- SH3RF3 (SH3 domain containing ring finger 3)
- VSIG10L (V-set and immunoglobulin domain containing 10 like)
- INTS12 (integrator complex subunit 12)
- CBR1 (carbonyl reductase 1)
- RPL34 (ribosomal protein L34)
- SLC35B2 (solute carrier family 35 member B2)
- ENTPD5 (ectonucleoside triphosphate diphosphohydrolase 5)
- PCSK1 (proprotein convertase subtilisin/kexin type 1)
- RASGRP4 (RAS guanyl releasing protein 4)
- PKP3 (plakophilin 3)
- NOS1AP (nitric oxide synthase 1 adaptor protein)
- DNTTIP1 (deoxynucleotidyltransferase terminal interacting protein 1)
- FKRP (fukutin related protein)
- ELOC (elongin C)
- IRS4 (insulin receptor substrate 4)
- UNC13B (unc-13 homolog B)
- EHBP1 (EH domain binding protein 1)
- B4GAT1 (beta-1,4-glucuronyltransferase 1)
- VPS26A (VPS26 retromer complex component A)
- PSMA1 (proteasome 20S subunit alpha 1)
- HRK (harakiri, BCL2 interacting protein)
- SUPV3L1 (Suv3 like RNA helicase)
- SCUBE3 (signal peptide, CUB domain and EGF like domain containing 3)
- HSPB1 (heat shock protein family B (small) member 1)
- NPW (neuropeptide W)
- RCOR2 (REST corepressor 2)
